Med23 Serves Gatekeeper Myeloid-Primed GSE112358 1
Mus musculus, Enrichr library RNAseq Automatic GEO Signatures Mouse

Study: GSE112358
Set type: genes differentially expressed between conditions of a GEO RNA-seq study

Up-regulated or higher (250):
Abca7, Abcb4, Abcc1, Abhd12, Abhd2, AC139131.1, Actbl2, Actg-ps1, Adgre5, Adora2b, Akap12, Apobr, Arhgef5, Atf7, Atp2c1, Atp6v0d1, Atp9a, AW822252, Bank1, Basp1, Bex6, Bin2, Calca, Camk2d, Ccdc25,
Ccdc97, Cd244a, Cd44, Cd53, Cd59a, Cd68, Cdr1, Cend1, Chga, Cited2, Clnk, Coro1a, Cplx1, Cpne6, Cracd, Cyp2d22, Cyth4, Dcstamp, Ddx4, Depp1, Dgke, Hrh2, Diaph2, Diaph3, Dock8,
Dstyk, Dusp23, E130208F15Rik, Ebi3, Egln3, Ep300, Fam181b, Fcer1g, Fcgr1, Ffar2, Fgd2, Fgfbp3, Flt3l, Fmn1, Fmnl1, Fxyd5, Fyb1, Galnt11, Gap43, Gapdh-ps14, Gapt, Gca, Gcnt1, Gipc3, Glipr1,
Gm10384, Gm10778, Gm11225, Gm15653, Gm18014, Gm4767, Gm5210, Gm8318, Gmfg, Gna12, Gp1ba, Gpr158, Gpr4, Gpr65, Grap, Gsn, Gtf2a1, Gucy1b1, Gxylt1, Hdac9, Hspbap1, Ier3, Ifi203, Ikzf2, Il17rb,
Il1rapl2, Il2rg, Inpp4b, Inpp5b, Irf8, Itga2b, Itgam, Itgb7, Itih5, Kcnip3, Kcnk12, Kcnn4, Klf6, Kynu, Lactb, Lcor, Leap2, Lrrc71, Lsp1, Lst1, Lyl1, Mctp2, Mecom, Mef2c, Meis1,
Met, Milr1, Mmaa, Mn1, Mt3, Mtdh, Mylip, Nap1l5, Nbeal2, Ncf4, Ncoa3, Ncoa4, Ndufb4c, Nefl, Nefm, Neurl3, Ngfr, Nphp4, Ntrk1, Oprl1, Or1o4, Osm, Ostf1, P2rx1, Pcp4l1,
Pcsk1n, Pdxdc1, Pgam1, Pim2, Pirb, Pkp3, Pla2g15, Pla2g4a, Plscr1, Ppbp, Ppm1j, Ppp1r13b, Prph, Prtn3, Prune1, Ptgs1, Pmp22, Qng1, Qpct, Rab37, Rarb, Rasgrp4, Rbfox3, Rel, Rgs18,
Rgs4, Ric1, Rnase6, Rnf130, Zfp36, RP23-355I5.3, Rprm, Rttn, S100a4, S100a6, Samd9l, Scamp1, Scn1b, Sdcbp2, Selp, Sla, Slc14a1, Slc16a7, Slc35b4, Slc35d3, Lat2, Slco2b1, Slfn10, Smg1, Snap25,
Sncg, Sox6, Spock1, St8sia4, Stab2, Stap1, Stard9, Stmn2, Stmn3, Sult4a1, Susd2, Syt4, Tagln3, Tdg, Tes, Themis2, Tln1, Tmem158, Tmem254, Tmem71, Tmem74b, Tmx3, Tox, Trarg1, Trib2,
Trpc6, Tsc22d1, Tshz1, Ttc39c, Ttpa, Tuba1a, Tubb3, Tut7, Tyrobp, Ugt1a7c, Vgf, Vsnl1, Wasf2, Wdr76, Xiap, Xlr4a, Zfand5, Zfhx3, Zfp174, Zfp217, Zfp236, Zfp276, Zfp992, Zfp993, Zfr2

Down-regulated or lower (250):
1110002E22Rik, 2310057M21Rik, Abcc3, Ablim3, Acta1, Acta2, Actc1, Actn2, Actn3, Adamts4, Adcy4, Aif1l, Ak4, Akr1b8, Amdhd1, Amotl2, Angpt1, Ankrd1, Ano5, Apoe, Arhgap35, Arhgap8, Arhgef10, Art4, Ass1,
Atp2a1, Bdh2, Begain, Bin1, Bmerb1, Bpifb5, Bub1b, C1qtnf3, Cacna1s, Cacna2d1, Cacng1, Cacng6, Cald1, Casq2, Cav3, Cavin3, Cavin4, Ccdc9b, Cdv3, Ces2g, Chchd10, Chrna1, Chrnd, Chrng, Ckm,
Cldn5, Col18a1, Col3a1, Col5a2, Cpxm1, Dclk1, Des, Dmpk, Dnph1, Dock3, Dok7, Dph1, Efcc1, Efna1, Egr1, Eno3, Hlf, Esam, Etv6, Fetub, Fgfr4, Filip1, Flnc, Gas1, Gimap1,
Gpr155, Gpx8, Gsta4, Gstm2, Gstt1, H1f2, H1f4, H1f5, H2bc4, H2bc8, H3c4, H4c3, HIST1H2AP, Hjv, Hmgcs1, Hoxa2, Hrc, Hspg2, Icam4, Icam5, Igf2, Igf2bp2, Igfbp5, Il6ra, Itga7,
Itgb1bp2, Jph2, Jsrp1, Kcnq4, Klhdc3, Klhl30, Klhl40, Klhl41, Krt80, Lama5, Lamb2, Lat, Lbx1, Ldb3, Lgals3, Lmo7, Lmod2, Lmod3, Lrrn1, Ly6a, Mb, Megf10, Mest, Mettl27, Mif,
Mmp2, Mmp28, Mt1, Mtss2, Mtus1, Muc13, Mybpc1, Mybph, Myh1, Myh3, Myh8, Myl1, Myl4, Mylk4, Mylpf, Mymk, Mymx, Myod1, Myog, Myom2, Myom3, Mypn, Nav2, Ncam1, Ndufa12-ps,
Neb, Neo1, Nes, Nexn, Nid2, Nkpd1, Myc, Npnt, Ntn1, Oasl1, Obsl1, Ogn, Olfml2b, Id3, Or51b6, P3h3, Pak6, Pcdhgc5, Pclaf, Pdlim3, Peg3, Ggt1, Phlda2, Phlda3, Plcl1,
Pnma8b, Poglut3, Popdc1, Popdc3, Prnp, Ptgds, Pxdn, Rad9b, Rangrf, Rbm20, Rbm24, Reep2, Rgs1, Ror2, Samd4, Scx, Sdc4, Sema7a, Serinc2, Serpinf1, Sfrp2, Sgca, Sgcg, Spp1, Sgsm1,
Six1, Slc46a3, Smpx, Smyd1, Sparc, Spata7, Sprtn, Srl, Srpx2, Styxl2, Syce1, Synpo2l, Sytl2, Tdg-ps2, Tead1, Tead4, Tert, Tgfb3, Tjp1, Tmem119, Tmem182, Tmem200a, Tmem268, Tnc, Tnfrsf25,
Tnnc1, Tnnc2, Tnni1, Tnnt2, Tnnt3, Tpm2, Trdn, Trib3, Trim54, Trim55, Trim72, Tsc22d3, Tst, Ttn, Unc45b, Vgll3, Vwf, Wnt9a, Xirp1, Zbtb35, Zdhhc4, Zfp455, Zfp462, Zfp827, Zfyve9
